Organism: Homo sapiens
Source: Harmonizome dataset LINCS L1000 CMAP Chemical Perturbation Consensus Signatures
Set type: small molecule perturbation
Association: gene-small molecule associations by differential expression of gene following small molecule perturbation
Measurement: gene expression by L1000 assay

Increased expression (217):
HSP90B2P, RAB2A, ITGB5, STK25, MTDH, ETS2, SAMD9, DLGAP2, TMPRSS4, AKAP11, CACNG3, ESRRA, EED, ZNF350, MGAT1, SHANK2, SPAG1, COL10A1, GAD2, STX1A, PASK, SYMPK, CBR1, RIMBP2, HACD2,
RNF139, MCM4, OLR1, SCN3B, RAP1A, GRHL2, YTHDF3, ST6GALNAC5, ZNF195, FMR1, STK38L, GMNN, PLCB1, UBE2W, COPS5, HPS5, C2CD2L, CNOT6, AZIN1, NTSR2, ETNPPL, EIF3M, CYP3A5, CTSD, ABI1,
MEX3D, RASSF7, USP1, CD70, KLK10, COL11A1, DUSP4, NOL4, MED4, ZNF443, KRT23, COPS8, ONECUT1, PAQR4, ACTR2, ACTL6B, LOXL1, ATP6V1H, GTF3C5, ANKRD12, ADAP1, PLXNB1, COMP, RAD23B, DKKL1,
NIPBL, DUSP11, HSD17B1, CHST1, BSN, MC4R, IL4R, KLK8, RNF6, TCAF1, CD14, BGN, TFAP2A, S100A14, PTPN3, CCDC7, CAMK2A, ATP2B2, PCNA, ETFA, ATP6V1B1, KLK11, SEPTIN11, CCT3, NDUFA5,
ZIM2, TOP6BL, TMEM47, RUNDC3A, PABPC3, CORT, SLC25A46, RBM7, PPP1R13L, PDYN, CDH13, SLFN12, LMO3, THOC7, FRMD4B, TYW2, VAPA, SYPL1, MUC5B, PSG4, SPTBN2, EHF, NOS1AP, BRWD1, HTR1E,
ARMC1, LIG4, SIPA1L1, RB1CC1, CAPZA2, TMOD3, GNAI3, SF3B4, AKAP1, RNF19A, TCEA1, NT5E, VAV2, NAA50, RAD21, DMD, C1orf159, DYRK1B, ZDHHC13, EMX2, SLC31A2, TSG101, PMAIP1, EIF3E, SAR1B,
CLDN10, CHODL, VPS4B, LRRC8E, OR2S2, TDRD3, PLPPR2, COPB1, B3GNT2, MBD2, KIFC1, TMEM168, MTERF4, NUSAP1, SLC9A8, CRYBG2, AHR, TLK1, ANKRD46, EMC2, RCC1, PIN1P1, ESRP1, CCDC6, TDO2,
CD80, FRMPD4, PSMG2, CD82, SST, CXCL10, G3BP1, MICU2, MAB21L4, MFAP5, LAT2, GPNMB, TMEM106B, MAS1, DOCK4, ACRV1, ASF1B, UFL1, CCT6A, XPO1, ASF1A, TMED9, SLC38A2, MUC16, INTS1,
THBS1, RBM38, ENC1, SYN1, ABCA4, TMEM9B, OBI1, IPO5, GCH1, CDC50A, TOGARAM1, RALA, DAPK1, SPON1, CYRIB, KRT7, MAPK1IP1L

Decreased expression (183):
DNMBP, STK39, CXCL14, COLGALT2, ANK2, IGFBP6, ZNF385D, LITAF, FZD2, ADAMTSL2, RBM28, IFT27, TNMD, EMP3, CNOT2, DXO, SLCO4C1, DEFB4A, NOS2, RTL8C, ECI2, ARHGEF40, PIK3IP1, PIGR, FABP3,
TTLL5, NIBAN1, CHST11, GRB10, STX2, DVL2, KRT1, GLCE, HYDIN, ZNF154, CMA1, NOLC1, EPHA7, PIGG, ACKR1, CCNJL, ESRRB, BEX3, STAT6, OGFOD1, KPNA6, MAP2K6, TTC19, MT1X, ARMCX3,
ATP6V0E2, EMILIN2, NGFR, GNS, ANGPTL7, ADGRE5, TRPM3, THNSL2, FMO4, TPBG, GBA1LP, XPNPEP3, EIF2D, AQP3, RAB36, BLVRB, TMEM184B, SLC2A6, EXOSC10, IL1RAPL1, SNU13, SELPLG, GDNF, RHOF, BIN1,
OCEL1, MRGBP, ENTREP3, SYNM, ACACB, ZKSCAN3, LMAN2L, CPA3, KIAA0319L, ACACA, C11orf21, DIO3, IL24, FGF2, ZZEF1, IL11, NOP14, ZC3H12A, NME4, ASB13, ITGA7, MAP1B, MMS19, BLVRA, ACHE,
RXRG, CTNS, UBR4, PPP1R11, ARMH3, KLRG1, FOSL1, ARHGAP15, IL11RA, GPC3, CISD1, SHOX2, CALML3, ICAM1, APP, RTCB, CERS6, PSMC5, PDK2, S100B, TPSAB1, GUCY2D, STXBP2, PMP22, IL1B,
SALL1, WWC3, MUTYH, SMAGP, PLOD1, CBLIF, HGF, NKIRAS2, IL27RA, SEZ6L, STK32B, TAPBPL, FAM234B, HAVCR1, CRABP2, MAGIX, CLCN4, KRT33B, CHRDL1, PDZK1IP1, GRIK1, FCMR, AFF3, LTBP4, MRPL49,
ESPN, NACA4P, SRGAP3, MTCL1, EFEMP2, NAA40, HOMER2, TRIOBP, GRAP2, TFPI, LRRC17, ZNF652, EMC1, LDLRAP1, TIMP4, RIT2, COL13A1, SLC6A7, CBY1, ABHD14A, HOXA5, DCAF1, CD96, KLF2, RAB6B,
LARP6, C1orf21, LTB, NLGN1, GATB, CSRP2, LY9, COPZ1

Gene list: BRD-K63665694
